Organism: Homo sapiens
Source: Harmonizome dataset Tahoe Therapeutics Tahoe 100M Perturbation Atlas
Set type: drug perturbation
Association: gene-drug perturbation associations by differential expression of gene following drug perturbation
Measurement: gene expression by RNA-seq

Increased expression (100):
MYH9, AHNAK, DCBLD2, HNRNPA2B1, KLF7, ZNF841, KRT8, B4GALT5, MYL6, ANKRD10, SMAD3, NAMPT, KRT18, HSP90AB1, PHLDB2, NPM1, HIF1A, SLC12A8, HMGB2, HNRNPU, ZNF432, COL7A1, ARGLU1, NEK7, LRMDA,
ATP13A3, H1-4, NCKAP1, ANO6, CSE1L, WWOX, TMSB4X, RPL4, BASP1, VGLL3, HEG1, SET, OSMR, ANKRD11, HSPA8, TNIP1, PPME1, FHIT, STAT1, THBS1, PPP1R15A, PTPN1, BCL2L1, BHLHE40, ELL2,
MICAL2, HNRNPM, BCAR3, HNRNPH1, AGFG1, EEF1A1, KPNA1, EIF3A, ABTB2, CKAP5, FAR1, NASP, ITGAV, OGA, MKI67, PPP6R3, SERINC1, PDLIM5, COL4A2, ATAD2, PNN, ASPH, WDR33, DDX3X, DYRK1A,
DHX15, SYNCRIP, SPACA6, HIVEP3, MTAP, SMG7, SENP5, GLS2, SP3, EEFSEC, MAPK8, MB21D2, ANLN, PICALM, RPL14, ZFC3H1, CNOT12, RRM2, CALM2, MATR3, ACTR3, DIAPH1, TRIM44, HNRNPA3, CAPRIN1

Decreased expression (100):
IGFBP3, FN1, NDRG1, SERPINE1, NALF1, ABI3BP, FTH1, FTL, DLG1, HLA-B, F3, MT2A, PHACTR1, GAPDH, PABPC1, GLIS3, P4HB, PDIA3, CXCL8, PLIN2, POTEF, VIM, ADM, AKAP12, RBMS3,
RAI14, ZFP36L1, LOX, UGCG, ABCA1, MMP12, TRIO, TMSB10, RPL35A, DEK, CTSD, ZCCHC7, MARCKS, HSP90B1, SLIT2, VDAC1, IGFBP5, MAP4, SCD, PFN1, PGK1, ENO2, RAB7A, BTG1, CCBE1,
SOD2, PKM, LMAN1, BCAT1, MAP1LC3B, RPS6, LOC112694756, MAP1B, ADAMTS6, EGR1, HILPDA, IARS1, RBPJ, GOLGA4, TPM4, PPDPF, LDHA, PLCB4, ERO1A, GBE1, CANX, S100A6, ACTG1, PTBP3, KPNB1,
UBA6, FOSL1, KMT2C, PTPRF, SEMA5A, TIMP2, COPB1, TNFAIP3, PPFIA1, AFF4, ABL2, VEGFC, HMGA1, CCDC80, KDM2A, ANXA1, ANXA2, SIPA1L3, DTNA, SMURF2, FAM162A, P4HA1, EGFR, TGFB2, GNAS

Gene set: Rimonabant (Hydrochloride)_J82
Rimonabant (Hydrochloride) perturbation in J82 cell line (Tahoe Therapeutics)
